Gene set: GSE77108 3 V 2 SAHA HUMAN
Species: Homo sapiens
Database: Enrichr library RummaGEO DrugPerturbations 2025
Study: GSE77108
Set type: genes differentially expressed after treatment with a drug or compound
Resource: https://rummageo.com/

Up-regulated or higher (1040):
LYVE1, CNNM4, ZNF28, CREBBP, XBP1, FBXO7, PNPLA4, FCAMR, CACFD1, PNLDC1, HSPB1, PDXK, KCNK9, AP5Z1, SUMF1, NHERF1, UBR4, RMC1, TAF7, NAB2, FTH1, OSER1, RNF44, NRIP3, ERRFI1,
TMEM39A, VEGFA, CPAMD8, MIMS1, CKM, PRELP, ITK, CBX4, SLC44A2, PTHLH, SELENOS, SNAI1, VPS11, VASN, PDE10A, ZMAT2, SLC12A7, KLHL25, CNTN3, AMIGO3, EPHA8, PPY, TRAF4, ARL4D, SLC10A6,
KLHL12, ATP6V0B, AKR1B10, ADM, KDSR, GABPB2, VPS37B, SHISAL1, ATF3, ZFAND5, ERN1, DACT1, NFIL3, TMTC1, GSE1, COPZ1, HIVEP2, MARK2, RIOK3, TSHZ1, IL6R, NXT2, UPP1, C1D, ZC3H11A,
ZNF669, DUSP15, SLC7A5, TPPP, PPP1R3C, BCL11B, MCOLN1, DHRS2, TRIB1, CHAC1, PPID, PRLR, SERPINB8, USP30, TCEAL9, COL7A1, BRPF3, MICB, FOXE1, CCNK, TSC22D1, MIURF, DNASE1L1, NOMO1, TBC1D3I,
ATP6V1C1, STK40, SNX8, ZNF490, GHITM, GCC1, RNF19B, SAMD4B, HEBP1, SUGT1, FLCN, PURA, CD9, TNFRSF10B, PER3, DYRK3, PXDC1, NLRP2B, RRN3, C9orf152, ENTPD7, HAND1, SLIT3, PTGES3, BAIAP2,
MYOM3, PPP1R10, PHYH, RNMT, MAD2L1BP, ETV3, SDE2, ZNF79, DVL2, VPS37A, AMH, WBP2, TSGA10IP, ATG14, SLC25A21, KDM6B, DUSP2, CARMIL3, TMT1B, CDYL2, RBM14-RBM4, KIF1B, ACTRT3, UTP25, PROZ,
TIMP1, CTSD, OSGIN1, KLK6, SIPA1L2, CPEB2, ZNF823, GSN, QDPR, VDAC2, ERLN, LRP3, CAP1, HSPA2, EAF1, WNT1, RASD2, DNAJC5, IL7R, SPINDOC, ZFYVE1, FBXL12, ITM2A, SLC19A2, DBNDD1,
DCAF4L1, HERPUD1, OTP, GOSR1, INSYN2A, RNF185, MRM3, GMEB1, ADGRF4, C4orf54, RHOU, LAMA5, TNFSF9, ZNF622, ZNF778, LPIN2, AQP7B, ATP6V0E1, SLC6A8, DUSP16, HCFC1R1, CCT8, FBLN2, GSTO2, CHMP5,
IL23R, CHST3, SERP1, KLHL21, FYB1, ABLIM3, COL4A5, ZNF646, PTPRS, MROH6, ATP6V1D, FCRLA, FMR1, ALDH1A2, PCARE, RND3, BCOR, THOC6, SPIRE1, TXNIP, TNK1, GPAT3, KDM6A, GCGR, CD53,
DUSP8, VPS37D, RNF114, HSP90B1, HMGB2, SRMS, LATS2, NR1D1, LRIF1, ZNF614, FKBP4, DUSP14, KCTD5, AKIRIN2, MAFF, PPP2CB, HSPA9, HSP90AA1, MEF2D, ZNF746, CXCL8, MKRN1, SNIP1, MIDN, TPSAB1,
ACBD3, C11orf96, IL11, JMJD6, AMMECR1L, TRIM26, ALDH1A3, CD300LB, NUDT9, ST13, GDF15, DAZL, ZNF75A, IER5, BHLHE40, CPNE6, TENT5A, SLC25A25, SCML1, UBE2QL1, RNF17, ZNF44, ZFPM1, PSMB1, SLC43A2,
VSTM1, ARHGAP32, RNF150, ZCCHC14, LTAP1, DDIT3, JAG1, TSC22D3, ASB2, RHBDD2, SESN2, DNAJA4, SERPINE2, MIER3, MYT1, SS18L1, FAM229A, MGAM2, MYCL, PFDN2, GCLM, CHGA, ABCC3, PSMD1, FICD,
KDM3A, TSPYL2, CRELD1, SMCR8, ULBP3, DNTTIP2, MYCT1, UNC5B, MYH3, NRTN, CASP4, LMO7, LARP4, RHEB, POLR2C, ARC, PSMC2, SYAP1, NSG1, GSR, RBM23, DAGLB, COL2A1, HOXA1, WHRN,
RAB31, IQCN, XPO1, CENATAC, ZNF791, GADD45B, CDKN2AIP, VCAN, FBXO33, KLF5, SART3, CYLD, ZNF800, PELI3, TAGAP, RTL5, PLEKHB2, PKNOX1, ZNF275, YPEL5, ELOVL3, GPHRA, PARVG, ANTXR1, EEIG1,
PSMD7, TCN2, MYLIP, SOD1, FBRS, CAPN5, DOHH, E2F7, HSD17B4, FTL, RNASEH2A, RIOK2, OPRD1, SLC16A6, TLCD2, NUDT16, BASP1, ADAMTS1, RGS2, TCP1, SRC, PRRT1B, OLFM2, PLAGL2, IRS2,
MTRF1, CACYBP, ATP6V0D1, MMP28, ZNF558, SRP68, SLBP, IGF2, NFKBIZ, CITED2, ZNF14, EPHB6, MUC5AC, SDC4, GABRE, HCCS, LTO1, GPRASP1, FN1, ANKRD10, CSRNP2, PRR18, CDH4, TNFRSF12A, ATF7IP2,
SLC41A1, ZNF761, PIP4P1, KCNJ4, BRIP1, ADAMTSL4, ARRDC4, DPYSL4, KDM2A, PIP5K1A, RPS4X, SLC17A2, BRD2, SERTAD1, ULBP1, PPIF, MEGF6, ANO1, CFH, HIKESHI, GSTO1, ZNF329, SQSTM1, LAPTM5, PSMA6,
MXRA7, PSMC6, ZNF23, RNASE7, SLC6A13, TENT5C, CCL17, GATA5, PROK2, NPPC, IL18RAP, SERPINH1, MAFG, UBB, CLIC2, EPC1, TPD52L2, AHSA1, ABCA7, RPS14, OTUD3, SALL3, TEX10, PSG4, SUPT6H,
DIP2B, FAM53C, AIFM2, UBTF, ZBTB43, BNC1, NBPF14, ZNF433, HSPE1, SNAPC1, ASGR2, SMOX, MAT1A, HLX, KCMF1, SEC24D, TEX46, EAPP, TMPRSS9, HTRA3, SPATA2, IST1, CSRNP1, ACKR1, JUN,
NAV3, COL8A1, CIRSR, PERCC1, MBD1, PDE1B, TP53INP2, UBC, IGSF8, COLEC11, CDK11A, COL26A1, MRC2, CXCR1, GATA2, FCGR2C, TADA2B, LAMA2, ZNF697, KLHL38, ITM2C, STIP1, B4GALNT4, EPS15L1, AGRN,
HSPA1L, POLR2A, USF2, SPHK1, NDN, IQSEC3, RRAGD, DYRK1A, WDR37, ATP6V1B2, BRF2, RFPL2, FBXO8, UBASH3B, ATP6V1G1, FLNC, TMEM132A, RPN1, SFTPA2, HLA-G, PTP4A1, LRRC4, DYNLL1, RYBP, SBDS,
AZIN1, GTF3C3, WAC, SCAF4, CPNE7, CDPF1, TTC24, TIMP2, HSPA5, ALOXE3, ZNF274, CDKN2B, ZNF384, BCAM, SAP18, KLHL15, KAT5, SEC23B, IL17RA, ID4, CXCL3, DNAJB1, COL4A6, ZNF473, TPRG1L,
TBC1D3D, ETV5, DHRS7, ZNF585B, SCUBE2, DUSP10, KCTD10, TMEM129, FXR1, PCF11, CBLL1, KHDRBS3, PRDM2, DNAJA1, FAF2, ARSH, CCDC93, SLC20A2, GTF2B, RBM24, GCNA, PROM2, RAD54L2, CADM3, ETS2,
CRYAB, TMPRSS4, SELPLG, OMD, ADRA2B, ATP6V0C, TBX3, TMEM156, PLD6, RCAN1, SUPT4H1, PRRC1, ATP6V1E1, SETD1B, PARP12, ARRDC3, PFKFB3, LAMP1, RRAGC, KLF4, EPS8L2, NGFR, EN2, PRDM4, FREY1,
CFP, C1orf52, TSPEAR, MAN2A2, AQP7, PSAT1, RAD9A, ZNF596, PDLIM3, ARMCX1, CILP2, HSP90AB1, GZF1, ZBTB2, HECA, ADIPOR2, PARD6G, ZBED8L, SURF4, TFIP11, P4HA2, OR6B3, CNBD2, CRYBA4, NPC2,
SEZ6L, ZFX, FZD5, MFSD1, SMURF1, GADD45A, STX4, ACVR1, ABRAXAS2, MTCH1, MOAP1, ASTL, CCT6A, MOGAT2, CLIC3, ITGA10, CD59, SERTAD2, IGFBP6, WTIP, DEDD2, ZNF267, B3GNT4, ACD, DLX2,
FBXO10, VAMP2, MELTF, ULBP2, IL33R, CNST, RBM39, FRAS1, PGM3, TOB1, SLC38A1, NOCT, GOLGA2, TNPO3, PPP1R15A, ABCA2, TLX2, WNT6, TKTL1, ZSCAN10, KLF11, BEX2, NR4A3, GJA8, GMNN,
FRS2, CLN5, PRNP, BNIP3, CLTB, IRX5, SYNM, SP2, BLOC1S2, SLC36A1, HSPA4, TBPL1, ZAN, SEC24A, OPALIN, IGFBP3, FOSB, SNX3, GUCA1B, MKNK2, RPS6, GFPT2, PER1, ZNF211, MED31,
TSC1, CHRM1, DAZAP2, CPEB4, TPT1, MBOAT7, ANXA5, CHORDC1, ZFP36, POLG2, PLRG1, GRN, TLX1, SGK1, CLDN9, PPP2CA, PLVAP, ZNF557, FSTL3, DUSP5, PSPN, MRNIP, DDX24, CD163L1, SELENOK,
BANP, GPCPD1, TCEAL1, H3C13, FBXO47, ZFAND2A, ABTB2, FNDC7, CHMP1B, FAM209A, SNED1, USP38, DERL1, DNAJC7, SYF2, PMEPA1, FER1L6, TRAF6, SLC9A5, NAAA, C9orf72, C3orf52, CTSF, OTOGL, KLF10,
CRTAC1, NR4A1, ZNF350, NXF1, SIRT6, THBS2, GPR75-ASB3, LGALS3BP, RFPL4B, RHPN2, ID2, PSMD3, CCDC59, CLCN7, ZBTB34, POLR2H, ZNF229, WASHC2A, FOLR3, ASNS, CLCF1, EMC3, SSUH2, C4A, HSPA8,
OAT, LZTS1, DLX3, PITHD1, LTBP1, ZSCAN20, ZNF844, SLC16A12, GPR68, GOLGA6A, MYH14, SERPINE1, ITGB4, UBFD1, UGT3A1, PXDN, CCDC117, CALB2, SUPT20H, MSX1, RELT, CETP, CFAP70, MXD1, LY6G6C,
SLC3A2, YKT6, ADAM32, KDM7A, RYR1, ZNF442, SLC25A34, SDSL, CLCN2, NPC1, TNFRSF10D, CLDN1, KDM5C, TRA2B, TFAP2A, SDCBP, GNPDA1, LGALS8, POM121C, ALAS1, ZNF627, RGPD2, H3-3B, STAB1, GAST,
CDK3, MICA, KBTBD8, RAB7A, GLUL, SLC25A17, GATA3, IPPK, YIPF3, ATP6V1H, RAB39B, BAMBI, WBP11, MAST3, VCPIP1, OSGIN2, RBBP6, KIF21A, CCL26, FOS, PSMD14, GOLGA8B, DNAJA2, COQ10B, SPDEF,
HSPA4L, RSRP1, ABT1, GADD45G, HCN2, TRIB3, SMAD7, YRDC, EIF1, SLC16A14, EIF5, HECW2, NPTX2, CPA4, DRAXIN, HMOX1, NUDC, NDRG1, TRA2A, TFE3, MED26, ERAP2, GPN2, BAHD1, CRABP1,
HSPB8, SRXN1, DUSP12, EVPLL, PBX3, ALOX12B, ABI3BP, TRIM4, SSH1, POM121, LOXL2, RBSN, ARHGEF16, ZIC2, MAFB, GARS1, GPR157, CCT4, AQP3, TJP3, OTUD1, VPS18, TBX20, TMBIM6, MAP1LC3B,
C5AR1, TYSND1, FBN2, SIAH2, ZG16B, NOAZFP, BCL9L, S1PR3, ANKRD37, ANXA1, USP22, MPC1L, NLRP9, SMIM29, PYDC1, NFKB2, PLCD1, AKR1B1, RIPOR1, ZNF701, NDEL1, DNAJB6, WDR81, FOSL1, CTSL,
COL6A1, SNAP23, CCDC194, NKAPL, CHRNA2, SLU7, RASD1, LOC102724428, MEST, FBXW10B, WSB2, SRGN, DNAJB2, CLDN2, IL1R1, MBD6, CCDC127, LY6K, TNFSF14, OTUD7B, BAG3, ZNF185, MSTN, PTAFR, MORF4L2,
AKAP17A, POMZP3, RSRC2, RAMAC, CLU, CWC25, TYW3, SLC6A3, SACK1G, ZDHHC7, SLC8A2, PAPSS2, FBXO30, SARAF, RDH10, NHLH1, TAX1BP1, RBM38, BCL6, FCGR2A, UBE2Q1, EGR1, SERPIND1, FUBP3, SMG8,
IGFBP1, LTBP3, PLIN2, ZBED1, ABHD4, INPP4B, FBXL14, HSPH1, EIF4A3, ZNF703, CHRNA4, SPMIP1, PYROXD1, AAR2, STX3, LTA, EIF1AD, CLDN14, WHAMM, YTHDC1, ICAM1, TACC3, ZNF101, E2F6, MLF1,
CDK5R1, LRRC8E, HBEGF, OXTR, SNRPB2, SOX8, POFUT2, APP, YTHDF3, RPL5, ELF4, SPTY2D1, AOX1, ZNF197, NEIL2, CPLX4, FASN, YWHAG, CEBPB, HSPE1-MOB4, ITGAM, MAP2K3, CCDC9, HEXIM1, INTS12,
HSPD1, DDX3X, CSRP2, TMED7-TICAM2, UCN2, TJP2, SH3BP5L, MRPL18, SNCG, TUBB3, ZNF841, SPOCK1, PTGER3, MAOA, LONP1

Down-regulated or lower (1419):
PARPBP, TOX, E2F8, GTF3C1, ABHD10, SEPTIN4, RBBP4, SGCE, TECPR1, EDN1, PPFIBP2, FOCAD, URB1, INSIG2, TMEM43, CTNNB1, CC2D1B, ACACA, ZHX3, ARHGAP25, DHX40, CNPY3, VCAM1, TIMCC, FRMD5,
SPNS2, FBXO42, GIT2, WDR59, PDCD1LG2, THBD, PRC1, MAD1L1, SACK1D, DENND3, MARCKSL1, TMEM237, SIK3, LRRC32, TXNRD2, RPS6KA2, PIF1, CDC42BPA, KCNK6, ZNF22, KLHL9, SMARCC1, NUP160, IFNGR2, PAQR8,
ENOX2, UBP1, CUL9, NYNRIN, MAML2, GIMAP2, MCM3, NFIB, ACTN1, INCENP, SLC25A37, SFXN1, SCARA3, FAM124B, ACTL6A, NOMO3, IFT122, ASAP3, GYPC, AREG, RAP1GAP2, SELENOH, AGO1, TRIM5, ZNF775,
ACE, TP53I11, FEN1, TRO, DAPK1, TCIM, MIDEAS, GIMAP1, MLLT1, STAT1, MRPS27, NUMA1, XRRA1, ARHGEF7, NRP1, TMSB4X, STAT5A, GBA2, TRPC4AP, EMG1, ZMYM3, LDLRAP1, ADAMTSL1, WNT9A, FARSB,
RFX5, DDX46, TBCK, ARHGAP23, GIMAP4, TRIM69, TMCC3, SND1, RAB33B, EHD3, PRORP, LRRFIP1, TUBGCP6, CCNYL1, FAR2, AFG2A, CEP57, DENND11, PRIM2, CIP2A, ZNF711, KIF2C, SLC27A3, CRACD, NLN,
AMIGO2, ACVRL1, PRKCH, BAZ1A, SRSF2, CCNA2, MALL, IRF2BP2, ZMIZ1, SCAMP5, UBA7, NNMT, HLA-B, AGPAT5, CTSB, SMURF2, IPO9, PHLDB1, TECPR2, SEC14L1, FYN, IARS2, YTHDC2, SGO2, VCL,
STK32B, GRK5, GLG1, EIF2AK4, HJURP, EXOC6, CKAP2, TXNDC5, BRD3, PAPSS1, EPB41L4A, NRSN2, YEATS2, NIBAN2, SKA3, PRKAR1B, TCF19, HDGFL3, MAT2A, MOV10, BET1L, TSPAN15, BCL6B, CBX1, AP2B1,
ARHGAP18, CC2D2A, RUVBL1, PLXNA2, CPPED1, MARCHF9, EPHB4, CCNB1, COL12A1, KNL1, EMCN, EML1, DEPP1, NOTCH4, MCTP1, ASS1, TIPE1, CNOT12, RHOBTB1, TSPAN18, DPYD, GEMIN5, CASP2, SCN8A, PLSCR1,
BTBD10, MTSS1, EFTUD2, GIMAP7, ELAPOR2, PRPSAP1, ABLIM1, CCNJL, JPT2, DHDDS, RAPGEF4, RNF34, NDUFS2, FOXP1, ALKBH8, ACTR5, SH3BP4, CLEC14A, SRPK1, CTNND1, MCUB, ABI3, ITPKB, GJA4, PIK3C2B,
PAAF1, MYO1E, SLX9, CENPE, FBLN5, AREL1, GPRC5B, RPL9, CD40, FAM43A, ANAPC7, INAFM2, FLNB, NAA15, BUB1B, FUT8, SEMA6C, EFHC1, DNAJC9, TSPYL4, F2R, CIBAR1, GLI3, USP28, CCNF,
APBB2, YWHAE, RALGAPA2, ZNF69, PAGR1, LDAH, SLC19A1, NFATC2, HEATR3, TK1, NOA1, HGH1, F11R, ADA2, NCOA6, CHEK1, SELENOP, CCND1, IL4R, BMERB1, RSPRY1, TGFBR2, PDHB, ERG, PHGDH,
IVD, KDM1A, CDCA8, DOCK9, HDAC1, MICAL2, KNSTRN, FOXO1, WFS1, TEX2, LY75-CD302, PBX1, SMARCA4, MED14, GLCE, MICAL1, NUP85, EFNA5, DIS3L, SLC25A2, PPM1G, RNASE1, POLR1A, HPS3, SPC25,
EHMT1, TNFRSF11A, KIF18A, ARFGEF1, ECD, AGAP1, ARHGAP35, CDH5, PPRC1, COLGALT1, ERC1, AP4M1, INKA2, CYTL1, ARHGAP9, USP25, DOCK1, LDHB, ARHGAP22, KIF20A, USP9Y, STEAP1, CUBN, CCDC9B, HTR1B,
NUMB, RESF1, PLXNA4, TUBB, AP3M1, GTF3C2, ARID1B, SNRK, RRP1B, RASIP1, TUBA1A, GIMAP8, CDC42BPB, TP53RK, DPYSL2, MYO1D, TSPAN14, UHRF1, BOD1, JAM3, SLC4A8, HENMT1, TIFA, CDC25B, EPHB2,
GRWD1, H1-10, RTL6, AFAP1L1, TBCD, CENPA, DLGAP5, MED22, TTC28, SPAAR, ROBO4, CYP27A1, NPAT, UTY, VWF, FAM78A, DKC1, MAN1C1, MCMBP, TNFRSF1A, TLR4, NUF2, CHMP6, MGAT5, RABGAP1L,
FANCE, ENC1, ADAMTS4, POLD3, ZIC4, PCMTD2, RNF26, SLC25A29, UNG, RMP64, TGIF2, CEP63, DIAPH1, PHETA2, HILPDA, ACTR1A, MYO5C, NDST1, NSD2, CSMD1, COA1, CDK10, TRIM27, TRIM44, ZNF521,
SPTBN5, SPTBN1, PPM1F, MTUS1, UBE2T, CRYBG1, HEATR1, DIAPH3, APEX2, CASP10, TMEM131L, TMOD3, SELENBP1, CAVIN2, NIBAN1, NNT, TIA1, CLSTN3, ADARB1, CENPI, CAPRIN2, MANSC1, NCAPG2, SLC24A1, SLC38A1,
TBC1D2B, KIF23, NDE1, TOMM40L, NUSAP1, PODXL, JCAD, GEMIN4, JUP, MSANTD3, NAV1, CCDC71L, NUP107, CDC42SE2, BCL2L1, PCLAF, PDGFB, PIK3CB, SYNPO, C6orf89, TEAD2, EXTL3, MAMDC2, NCAPD2, RANBP6,
ZNF609, UACA, UVSSA, PKMYT1, MCM4, GMDS, N4BP3, ICAM2, MRPL15, NXPE3, CTCF, DOP1A, RPUSD4, CKAP2L, OSTF1, GALNT6, ARHGAP29, LPAR6, PKN1, HHIP, APLN, NHSL2, KLF13, KAT14, NTN4,
LMNB1, ABCG1, INPP5D, PALMD, SCLT1, MCM5, GNL3L, SEMA3A, KPNA2, SDHA, MAPK14, EHD1, CBX2, TRAM2, GTSE1, RNF144B, PTP4A2, MCM10, BUD13, RPAIN, C1orf115, MTHFD1, RAPGEF5, ZWILCH, HNRNPR,
DNMBP, DCAF12L1, MCM7, PNMA2, LIMCH1, WDR62, PTPRA, PLCB3, EPHA4, LRRC8D, PWP2, TANK, KPNB1, KIF2A, DNMT1, PECAM1, RPS4Y1, SLFN11, ZNG1E, PML, PALD1, ARTN, SLC35D2, FLT1, ORAI2,
CRLS1, GPBP1L1, LRIG3, TASOR, KIAA1549L, TNK2, ARHGEF28, NRP2, MXD3, SQLE, RHPN1, ODF2L, GASK1B, ASRGL1, MAP2K6, MARCKS, AKAP1, TRAPPC4, ZWINT, ITPR3, MMS19, RALGDS, ANKRD50, FOXM1, BRCC3,
BDNF, ATG7, MTIF3, SF3B3, MAST4, TELO2, FBXW2, ARMC6, CAMK2G, EHD4, C6orf47, UNC13D, GLT8D1, KANSL1, ST3GAL1, MPRIP, GPR161, IRAK1BP1, ESCO2, ELAC2, GFOD2, CXCR4, RAPGEF3, CTSC, TMPO,
TTC23, SUFU, BCR, ARVCF, RIOX2, PDE7A, BIRC5, XXYLT1, GFM1, DDIT4, CCN2, ALPK3, EMILIN1, DPYSL3, PPP3CA, ZBED5, SOX12, AP3M2, ZSCAN16, GPX3, ZFP90, PAICS, LRP5, SUOX, MYC,
SLC25A13, GRB10, IKBKB, TSPAN5, PRCP, LRRC17, FOSL2, INKA1, GDF11, EMP1, SCMH1, WSB1, SET, NXN, PTK2, HDAC7, RHOB, WASF2, CCNY, IQGAP3, TOPBP1, ZNF346, ATP8A1, IGFBP4, XPO7,
UNC13B, RBFOX2, RHOJ, WARS1, PRXL2A, CFAP54, EXOSC2, CNTNAP1, PTGS1, AURKA, QRICH1, CTPS1, TAMM41, SMARCC2, SMAD1, PKP4, MAP2K5, TUBGCP3, PSME3, EIF1AY, LUC7L3, KIF18B, SLC43A3, NES, APOL3,
TPX2, RGS12, MMRN2, C14orf119, TFDP2, PIK3IP1, RNPEP, ARMC8, TRMT10C, HNRNPD, NOD1, TNFRSF1B, CENPU, ARF3, PTK7, NDC1, RAB15, CENPN, GEN1, NUP93, TUBGCP5, GINS2, ANGPT2, OAS2, NEK2,
COLEC12, GART, TACSTD2, SHROOM4, TUBA1B, DENND1A, CDC20, CDAN1, ZFPM2, BRF1, RBFA, ANLN, PTRH2, GNG11, LRIG1, NFIX, RIPK3, SUSD5, IDH2, CCDC80, TCOF1, CRTAC1, CTTNBP2NL, ARMC9, SPPL2A,
ACSS1, HELLS, CDK17, ARHGAP24, OAS3, GPR162, PHF19, SH2B3, CTHRC1, PARN, TRAK1, CNTNAP3, COASY, SH3PXD2B, NSMCE4A, CASKIN2, NISCH, ACSS2, CYFIP1, THSD1, EXOC2, MRAP2, BRCA1, FAM111A, URB2,
TGFB2, ZIC1, FABP5, DBN1, PNPO, ZFP62, PMS1, TAOK2, SEPTIN8, TANC1, PIGC, PTCD3, INTS13, CDC7, IWS1, CEP192, OGDH, IL6, TK2, EPN2, TARS2, CENPB, UBE2Q2, KCTD12, CEP152,
BNC2, C1orf198, ARHGEF17, RASSF2, XPO5, TDRD7, C1orf54, IFI44, EIF4G3, ZNF286A, GPR37, EFNA4, TMEM44, ANKRD28, SYNJ2, RBBP7, MGP, MED12, PBX2, TTC7A, UHRF2, FZD4, PRR11, BZW2, CSE1L,
RBMX, TMEM106A, SAPCD2, BRD7, TP53BP1, DTNBP1, KSR1, PBK, KIFC1, ANKRD55, TMCC1, TRAPPC12, NOVA2, ABCE1, TAL1, ASB13, SMAD3, DCBLD1, BTN2A2, GRAP, TNFSF18, ZFY, MYO1B, DNMT3A, EEF2K,
TM4SF18, ST6GAL1, CPNE5, PLD2, CD93, SMIM12, CDCA3, CKAP5, FANCD2, HLA-A, GJA5, ZDHHC14, TEK, KIF15, TJP1, DLC1, LRRC8C, ARHGEF15, MMP1, BMP6, DTL, FMNL3, ZMYND8, APBA1, NUCKS1,
STIL, MSH6, ZNF462, BTN3A3, MAPKAP1, BRD3OS, KATNIP, TRAPPC9, FRMD4A, TMEM140, PRKCE, WWTR1, UBE4B, GULP1, GMPS, SPDL1, NUDCD3, FILIP1L, SCRN1, TCF12, MMP2, EIF2B3, A2M, SLC5A6, EXOG,
NCOR1, SEMA6D, SMG9, ADAMTS18, MN1, REV3L, MINDY4, ATAD2, EXT1, MERTK, KLHL6, RAI14, DNAAF9, CTDSP1, MLXIP, CEP164, RAMP2, PMPCB, INSYN2B, TAB1, MYH10, NREP, MEX3A, CENPO, TOP2A,
PUM3, RNF146, CEBPZ, CABLES1, GRB2, TLE1, SOX7, MECOM, APEX1, ARSJ, FIGNL1, CFAP97, NMT2, GDF6, ADAMTS6, ELP6, ANGEL1, LSM2, KIF20B, FARP1, NDC80, SNRPA, PTGIS, SNX5, SIM1,
PCDH12, LMO2, ST3GAL5, SSH2, USP4, DCUN1D4, RBM19, RACGAP1, SLCO2A1, TNFRSF21, DFFA, GMPR2, FHOD1, MBD5, PLCG2, PSMD5, PNMA1, PTPN18, CDCA2, DSN1, ANGPTL2, MASTL, PEX11B, ACBD6, RTL10,
EFNA1, FAM120C, SGIP1, NLK, FBH1, XRN2, KDR, SLC40A1, ZNF276, RIMKLB, CASC3, WDR76, SLC38A5, ADGRF5, TMEM88, XPR1, CHN1, CBX3, MARCHF4, BBS9, CLSPN, MLLT11, LRRK1, TCF7L1, SRGAP2,
HHEX, HIP1, R3HDM2, CTBP2, PPP4R1, POLR3H, JAK1, SEMA6B, NHSL1, MOGS, CFAP57, CIRBP, EXD2, SH3D19, STEAP1B, PPIL2, DHRS3, TADA2A, BYSL, CFLAR, FANCC, H1-0, ZNF792, ARHGEF40, MOCOS,
TM4SF1, RRS1, EARS2, PDE7B, CYTH1, DDX19A, MAVS, STRADA, CERK, POF1B, VPS16, PARP9, SH3BP2, CYB561, PRRC2A, PTPRB, PPP1R16B, E2F1, ZNF608, ELMO1, FAM111B, SPRY1, NRG1, MRPL17, SHCBP1,
VAV2, MAPRE2, PCDHGA5, MTCL1, RRM1, CDCA7, MYO10, DYSF, MTOR, AXL, PARP4, MMP14, RPTOR, FBXL5, GYG1, SIPA1L3, ADSL, MEDAG, CDK2, FBXO17, HIVEP1, S1PR1, AP1G2, RBM12, ALPK1,
TRPV2, CDT1, EXOC4, THBS1, TEAD4, KLHDC2, GAB3, SYNGAP1, LMNB2, CDKN2C, TIMM8A, MDC1, ADPRH, RPP40, PHF21A, CCL2, TCTN3, FST, CEP55, NOL11, ATP8B1, GPAT4, FAM171A1, DCHS1, CLUH,
CDCA7L, COQ9, VGLL4, EOLA1, ATIC, GDPD5, SIRAL2, JRK, GINS4, ABCA9, KLHDC3, ARL4A, SERPINB1, DARS2, MEF2C, CYYR1, SKA1, HMGB3, ADGRA3, FRMD4B, PUS3, MIS18BP1, CGNL1, SH3RF3, CALCRL,
BMP4, DHRS9, PREX1, DAB2, TDRKH, CD34, PDE3A, OIP5, KNTC1, CXCL12, VRK1, TBC1D1, MAP3K5, ORC5, RSAD1, DGCR2, CMTM3, FAM89A, SYNCRIP, TNS2, ASPM, EVA1C, LFNG, TDP1, GIMAP6,
MAP3K4, PAX9, GOT2, UCK2, ADCY4, NEU3, SLC35E2B, CHAF1A, IKBKE, SLC2A3, GBP1, GALNT1, NHSL3, CENPF, CHSY1, LAP3, PHLDB2, ARL10, FAM168A, NCK1, TRIB2, RBMS2, BTBD19, ANP32B, NUDT4,
EHD2, MCL1, PIP4K2B, WSCD1, RTKN, UBIAD1, MYEOV, NANOS3, RAD54L, ESAM, COL1A2, PSMB8, MYBBP1A, SVIL, BLCAP, TROAP, MRPL16, NFATC4, ITGA6, RRP36, AKAP13, RBM5, GTF2F2, CPT1C, POC1A,
CDC42EP3, BUB1, FGD5, NCAPH, PRICKLE1, C1QTNF6, STMN1, CCDC71, ARHGEF3, ALDH7A1, IVNS1ABP, HAPLN3, ACOD1, MCM6, GTF2I, AGK, TBC1D16, UNC119B, CALHM2, GABBR1, PALS2, ITPRIPL2, CXCL1, ICE2, TFPI2,
CDC6, HAUS1, ASH2L, PRXL2B, RASSF4, ART4, EFCAB14, ARRB1, SHANK3, ZNF827, BMX, SNPH, RMI2, ST3GAL2, SNX25, DCTPP1, GCNT1, ITGA5, RAD51D, CCDC88C, DHX32, PATZ1, NLRP1, MAGEH1, MELK,
DCAF16, MRTFB, OSBPL9, SEL1L3, PLEKHG1, EXOC7, PEX2, WDR6, TGFBRAP1, STAU1, SPC24, TNS3, CAV1, PDE4B, ETV6, GCA, NTPCR, ACAD9, KIF4A, KNOP1, HIF1A, MAP3K3, ARHGAP11A, CTDSPL, PEG10,
DIPK1B, ANKFY1, A4GALT, PRUNE2, RFC4, UAP1, ESPL1, MCC, IRF6, ATXN1, KIF22, METTL3, LDB2, EPB41L1, HOMEZ, SERBP1, UBE2E2, CROCC, PIK3R4, DYNC1I1, IBTK, UBQLN4, PLPP6, CXCL6, PTTG1,
BTN3A1, ADAM19, MARVELD1, EXO1, GSTM1, AASS, FANCG, TYMS, SEMA3G, TNIK, TONSL, RALA, DNAJA3, NGRN, PFAS, OAF, PRKD3, CASP8, PARP1, CUTC, AARS2, RALB, KRTAP11-1, CEP89, DAB2IP,
PAQR7, NCAPG, FLRT2, CACNB3, CSTF2T, ALDH1A1, SPECC1L, RRM2, CTIF, MKI67, ARAP3, GRIK5, IPO11, CLDN5, AFAP1, DGLUCY, VASH1, LIX1L, RGS3, GBP2, FTO, XPNPEP1, CARD6, LYPD1, SULF2,
CHPF2, PRKCSH, TRIM37, KIF11, ZHX1, MYO15B, DIPK2B, SH2D3C, PDE12, MTHFD1L, MAD2L1, TCHP, PTGFRN, FADD, DEXI, SMC6, AURKB, SLC25A15, TNFSF10, SORBS2, TANGO6, FCHSD2, PCK2, RASA3, MID2,
FLII, GTF2H4, CNRIP1, DHFR, OGT, SCD, AJUBA, BACE2, AIF1L, IMMT, PCDH7, KLHL22, MAP4K4, DDX11, NIF3L1, TRMT1L, DPF3, BPGM, TRIM14, RIN2, DYNC1I2, NOL4L, ATXN7L3B, NLRC5, PGPEP1,
TIE1, ARMCX2, MYBL2, SRSF6, CHST15, NACAD, SIRAL1, ALS2CL, RNF41, ASPHD2, GNA14, COA4, TNFSF4, SRSF8, TMTC4, CNDP2, CCNB2, HID1, FGFR1, RPA3, DOLK, APOBEC3G, SLC35F2, RFC2, ZNF207,
PSIP1, CNKSR3, RAI1, MAML3, DIP2A, INTS4, GDF7, IFIH1, TMEM37, CD109, ABR, SLC38A10, GBGT1, CCNA1, MB21D2, SOX4, HSPA12B, SLC7A7, BLTP2, LIMA1, ACLY, YARS2, ZNF638, RNF7, ANP32A,
WBP1L, RIGI, ANKS1A, FNBP1L, KIAA1671, FASTKD2, NRGN, FANCI, PRRG1, PLEKHG2, ADAM23, EFNB2, TTI1, ZDHHC13, BTN3A2, ITGBL1, FAAP100, FBXO5, XRCC2
